Organism: Mus musculus
Source: Enrichr library SysMyo Muscle Gene Sets
Set type: genes differentially expressed in disease samples or models against controls
Resource: http://sys-myo.rhcloud.com/

Down-regulated or lower (158):
0610009L18Rik, 2310040G24Rik, 2310065F04Rik, 5730409E04Rik, Acbd5, Acyp1, Adipor2, Aga, Ago2, Akap9, Alkbh5, Alpl, Ankrd11, Ankrd40, Aqp4, Arfgef1, Arglu1, Arhgap20, Asb2, Atmin, Atp8a1, AU040320, Bag6, BC048679, Bltp2,
Bpnt2, Camsap1, Cbl, Ccdc59, Ccdc6, Ccnk, Cdh4, Chd7, Cmbl, Coq2, Cpeb4, Cul5, Dagla, Ddit4l, Dennd4b, Desi2, Dmd, Dnajc21, Drap1, Dusp26, Dusp8, Eef2, Egln1, Eif4g1, Eloa,
Emid1, Esf1, Fbxo11, Fbxo8, Fzd9, Gbf1, Gclc, Gid4, Gm12669, GM15440, Gm26740, Gm9892, Gpcpd1, Gpt2, Grem2, H3c15, Haus6, Hdgf, Hoxd8, Hs6st1, Ilrun, Ipo13, Ipp, Jup, Kcnn1,
Kcnn2, Lipt2, Map3k4, Mapre3, Mbd3, Mettl14, Mllt1, Mpz, Msrb3, Myl3, Mzt1, Naa16, Nf2, Nfatc3, Nipbl, Nr1d1, Ogdh, Otub2, Pdap1, Pggt1b, Pgm2l1, Pink1, Pnrc1, Polr1f, Ppp1r15a,
Ppp1r1a, Ppp2r5e, Prcc, Prmt5, Proscos, Prxl2a, Psg23, Ptpn21, Pttg1, Rab11fip3, Rabl6, Rai2, Ranbp10, Rbm27, Rbm38, Rcc1l, Rex1bd, Rmdn2, Rragd, Ryr1, Sgf29, Shisa2, Slc25a16, Slc25a44, Slc27a1,
Slu7, Smad4, Smyd2, Snhg6, Spast, Tab2, Tcea3, Me1, Tex2, Tfeb, Tle5, Tln2, Tmem100, Tmem186, Tmod1, Tmsb15a, Tmtc1, Trappc6b, Trmt1, Ttn, Ubxn2a, Ulk1, Uqcr10, Urgcp, Usp25,
Usp38, Usp7, Wdr12, Wnk2, Zbtb39, Zbtb40, Zfp654, Zmym1

Set: MGS904 Murine age6wk gastroc mdx v WT E-MEXP-1623
Study: E-MEXP-1623
